nitric oxide 145068 human GSE13887 sample 3181
Homo sapiens, Enrichr library Drug Perturbations from GEO

Study: GSE13887
Set type: genes differentially expressed after treatment with a drug or compound
Resource: http://www.ncbi.nlm.nih.gov/geo/

Up-regulated or higher (158):
AEN, ALDOA, ALDOC, ANP32B, AP3S1, ARRDC2, ATF4, ATP10D, BASP1, BNIP3, BNIP3L, BTG1, C12orf57, CCL20, CCNG1, CCNI, CIAO2B, CREM, CXCL2, CXCL8, CXCR4, CYTIP, DCAF6, DDB2, DDIT4,
EEF1A1, EEF1A1P9, EEF1D, EEF1G, EEF2, EIF1, EIF3G, ENO1, ENO2, EPB41L4A-AS1, FAM162A, FDXR, FTH1, FTH1P5, FTL, GADD45A, GAPDH, GPI, GPR183, GPR65, GPX4, H4C3, HINT1, HSD17B11, HUWE1,
IER5, IL6, JOSD1, KHDC4, LAPTM5, LDHA, METRNL, MIF, MIR663AHG, MRPS6, MT-CO1, MT-ND3, MXI1, MYH9, MZT2A, NACA4P, NAP1L1, NARF, NDRG1, NFIL3, NOP53, OAZ1, OCIAD2, OSM, P4HA1,
PABPC1, PABPC3, PABPC4, PCNA, PFDN5, PFKFB3, PGAM1, PGK1, PKM, PLAC8, PLP2, PRR11, PTENP1, PTGES3, RASEF, RGCC, RGS1, RPL10, RPL13, RPL13AP6, RPL17, RPL18, RPL18AP3, RPL23, RPL27,
RPL29, RPL30, RPL32, RPL34, RPL35, RPL35A, RPL37A, RPL38, RPL39, RPL4, RPL41, RPL9, RPLP0P6, RPS11, RPS12, RPS13, RPS14, RPS14P3, RPS16, RPS17, RPS18, RPS19, RPS19BP1, RPS2, RPS20,
RPS23, RPS25, RPS27L, RPS29, RPS3A, RPS4X, RPS5, RPS6, RPS9, RSRP1, S100A10, SCARNA2, SDCBP, SELENOK, SESN1, SLC26A11, SLC2A3, SNHG1, SNHG12, SNHG32, SNHG6, SRGN, TFRC, TNFAIP3, TNFRSF10B,
TPI1, TPT1, TRAC, TRIAP1, UBA52, UBC, VIM, ZFAS1

Down-regulated or lower (442):
AARS1, ABLIM1, ACTB, ACTR2, ACTR3, ADA2, ADAR, ADD3, ADSL, AHSA1, ANP32E, APEX1, ARF6, ARHGAP15, ARHGAP25, ARHGEF18, ARHGEF6, ARL6IP5, ARMCX6, ARPC1B, ARPC2, ARPC3, ATIC, ATP5F1A, ATP5F1B,
ATP5F1C, ATP5F1E, ATP5MK, ATP5PB, ATP5PF, ATRAID, B2M, BACC1, BBIP1, BEX3, BTN3A2, C16orf54, C1QBP, C6orf62, CALM2, CAP1, CBX3, CCL2, CCL3, CCL4, CCL5, CCR7, CCT2, CCT3, CCT4,
CCT6A, CD2, CD3D, CD3G, CD52, CD53, CD83, CD8A, CDC42SE2, CDCA7L, CEBPB, CETN3, CFL1, CHCHD2, CHKB, CHMP7, CIAO2A, CIRBP, CLC, CMPK2, CORO1A, COX6C, COX7A2, COX7C, COXFA4,
CPNE3, CSF2RB, CTR9, CTSL, CXCL1, DARS1, DBI, DCK, DDX21, DDX47, DDX5, DDX60, DENND6A, DHX15, DKC1, DNAJA1, DPM1, DTX3L, DYRK2, EEF1B2, EID1, EIF2S3, EIF3CL, EIF3D, EIF3E,
EIF3H, EIF3L, EIF4A1, EIF4A3, EIF4H, EMB, EMG1, EOMES, EPSTI1, ERH, ETFA, ETS1, EVI2A, FAM107B, FCER1A, FKBP5, FLJ32255, GARS1, GBP1, GBP2, GBP3, GBP4, GBP5, GCH1, GIMAP4,
GIMAP5, GIMAP6, GIMAP7, GIMAP8, GLRX, GMFG, GNG10, GNL3, GPBP1, GPR171, GTF2IP1, GTF3A, GTF3C6, GZMB, GZMK, H2AZ1, H3-3B, H3P6, HADHB, HAPLN3, HCLS1, HERC5, HLA-B, HLA-C, HLA-DPA1,
HLA-DRB1, HLA-F, HMGN1, HMGN2, HMGN3, HMGN4, HNRNPA1, HNRNPA1L2, HNRNPA2B1, HNRNPA3, HNRNPDL, HNRNPH1, HNRNPK, HNRNPM, HNRNPR, HSP90AA1, HSP90AB1, HSPA1A, HSPA8, IAH1, IARS1, IARS2, ICAM3, ID2, IER2,
IER3, IFI16, IFI30, IFI35, IFI44, IFI44L, IFIT1, IFIT2, IFIT3, IFITM1, IFITM2, IFITM3, IKZF1, IL10RA, IL1B, IL2RB, IL7R, IRF1, ISG15, ISG20, ITK, KARS1, KRAS, LAMP3, LAP3,
LBH, LDHB, LEF1, LINC01215, LOC100134445, LOC100505497, LOC100505937, LOC100510649, LOC440983, LRRC47, LSM1, LTB, LY75, LYZ, MAL, MALAT1, MAPRE1, MAT2A, MAT2B, MCL1, METTL23, MICU2, MIR1244-3, MMADHC, MNDA,
MORF4L1, MRFAP1, MRFAP1L1, MRPL24, MRPL3, MRPL51, MRPL53, MRPS21, MRPS33, MT-CO2, MT-ND2, MT1E, MT1F, MT1H, MT1HL1, MT1X, MT2A, MTIF2, MX1, MX2, MYC, MYL12B, NAA20, NACA, NAE1,
NARS1, NBPF10, NBPF14, NBPF15, NCK2, NCOA4, NDUFA12, NDUFA13, NDUFAB1, NDUFB8, NDUFB9, NDUFS6, NEAT1, NELL2, NFKBIA, NFKBIZ, NHP2, NLRC3, NLRC5, NME1, NME1-NME2, NMI, NOP58, NORAD, NPTN,
NSA2, NSMCE1, NUCLEOLIN, ODC1, OGT, ORMDL2, OSBPL9, OSTC, P2RY8, PARK7, PARP12, PARP9, PCED1B, PDCD10, PDCD4, PDHB, PHF11, PIGY, PIM1, PLAAT4, PLSCR1, POLR2B, PPA1, PPIA, PPIB,
PPP1CC, PPT1, PRPS2, PSMA4, PSMA5, PSMA6, PSMB1, PSMB10, PSMB3, PSMB4, PSMB8, PSMB8-AS1, PSMB9, PSMC6, PSMD14, PSMD2, PSME1, PSME2, PSMG2, PTMA, PTMAP5, PTPRC, PVRIG, QARS, R3HDM4,
RACK1, RAN, RAP1B, RAPGEF6, RASSF3, RBL2, RBMXL1, RCC2, RCSD1, RDH14, RIPOR2, RPF2, RPIA, RPL12, RPL22, RPL24, RPL3, RPL36A, RPL6, RPN2, RPS26, RPSA, RSAD2, RSL24D1, RTN4,
RTP4, S100A8, S1PR1, SAMD9, SAMD9L, SAMHD1, SASH3, SCP2, SEC22B, SEC61B, SELENOF, SELENOH, SELL, SEPHS2, SERF2, SET, SF3B1, SH3BGRL, SLC25A3, SLC25A6, SNRPD3, SNRPE, SNRPG, SOD1, SP110,
SPCS1, SPNS1, SQOR, SRP14, SRP9, SRSF5, SRSF6, SRSF9, STAG2, STARD7, STAT1, SUB1, SUN2, SYNE3, TAF7, TALDO1, TAP1, TARS1, TBCA, TBCB, TGFBR2, THAP12, TM9SF2, TMBIM4, TMEM123,
TMEM14B, TMEM230, TMEM258, TMEM50A, TMSB10, TMSB4X, TNFSF10, TNFSF13B, TOMM6, TOP2B, TRA2B, TRAPPC8, TRBC1, TRIM22, TRIM44, TSPAN13, TSTD1, TUBA1A, TUBA1B, TUBA1C, TUBB, UBB, UBE2L6, UBL5, UCP2,
UQCRFS1, UXT, VBP1, VOPP1, VPS4B, VPS51, WDR82, WWP1, XAF1, YBX1, YTHDF1, YTHDF2, YWHAB, YWHAQ, YWHAZ, ZNG1A, ZRANB2
